Organism: Homo sapiens
Source: Enrichr library LINCS L1000 CRISPR KO Consensus Sigs
Set type: genes differentially expressed after knockdown, knockout, mutation or overexpression of the named gene
Resource: https://maayanlab.cloud/sigcom-lincs/#/Download

Up-regulated or higher (243):
A1CF, ABCC4, ACAT2, ACTL6A, ADA, ADAMDEC1, ADH5, ADI1, ADIRF, AGTR1, AIDA, AKR7A2, AKR7A3, ALDH1A3, ALDH6A1, ALDOB, AMD1, ANP32A, ANPEP, APEX1, APOA1, APOB, ARG1, ARL6IP1, ARNT2,
ASB13, ASF1B, ATF5, BANK1, BCL11A, BCL11B, BIRC3, BPHL, BTN3A2, CA2, CALD1, CASP1, CCNA2, CCNB2, CCNE2, CD1E, CD2, CD320, CD40, CDC20, CDC42, CDC45, CDCA3, CDCA4, CDH1,
CDKN2C, CDKN3, CEACAM8, CES2, CHMP6, CHN2, CKB, CKLF, CKS1B, CLC, CLCA1, CLEC10A, CLEC5A, CLGN, CMPK1, CNN3, CPE, CPS1, CPVL, CXCL10, CXCL9, CYBRD1, DAD1, DAZAP2, DCK,
DCXR, DEFA4, DHRS11, DIAPH1, DMBT1, DNAJA3, DYNLT1, ECI2, EHF, EIF5A, ENO2, EPCAM, EPHX2, ERI2, EXT1, F2RL1, FABP1, FGFR2, FOXF1, FXYD2, G3BP1, GANAB, GCAT, GINS1, GK,
GOLM1, GPR171, GREM1, GSTM3, GSTO1, GUCY1A1, GUK1, GZMA, GZMK, HMGN2, HMMR, HPRT1, HYOU1, IARS2, ID1, IFRD2, IGSF6, IL18, IL18RAP, IQGAP2, ITGAE, JCHAIN, KIF15, KIF20A, KLHL27,
KLRB1, KRT18, LGALS2, LYZ, MAP7, MAT2B, MEX3D, MGAM, MGST3, MIF, MMD, MMP9, MOCOS, MPP1, MT1F, MT1M, MYBL1, MYO1D, NBL1, NELFE, NETO2, NPR3, NPRL2, NPY, NR5A2,
NRP1, NTS, NVL, ODC1, OLFM4, P4HB, PARP16, PARP2, PBK, PBLD, PCK1, PDIA3, PLA2G12A, PLA2G4A, PLA2G7, PLAAT4, PLEK2, PLP2, POMZP3, PPP3CA, PPP3CB, PPT1, PRDX2, PRDX4, PRKACB,
PRKAR2B, PRPS1, PRSS21, PRSS3, PSRC1, PTP4A1, RAB13, RACGAP1, RAD51C, RANBP1, REG1A, REG1B, REG3A, RFNG, RNASEH2A, RNF144A, RPA2, RPA3, RPL10, RPS5, RPS6KA5, SDF2L1, SERPINE2, SFRP1, SI,
SLC16A1, SLC25A15, SLC3A1, SLC44A4, SLC4A4, SLC6A15, SLC6A8, SOD2, SPARCL1, SRSF7, SSX2IP, STEAP1, STOM, TDP2, TEX30, TFDP1, TFF1, THAP12, THBS1, THYN1, TMC5, TMEM106C, TMEM123, TMEM14B, TMEM158,
TMPRSS2, TMPRSS3, TOM1L1, TRAPPC3, TRMT5, TXNIP, UBE2C, UBR7, UGT2A3, UNC13B, UTP14A, VANGL1, VNN1, WT1, XK, ZFP36L1, ZNF32, ZW10

Down-regulated or lower (246):
ABCA1 ACTA1 ACTC1 ACTN4 ADGRL2 ADM AKR1C1 AKR1C2 ALCAM ANK2 ANKRD10 APBB2 APOD AQP3 ARMCX3 ASCL1 ATP1A2 BAG2 BAG3 BAMBI BEX1 BHLHE41 BIN1 BMP7 CALCA
CAPN3 CAPN6 CBLB CCN2 CD55 CDH2 CDKN1A CEMIP CES1 CFH CH25H CHAC1 CHD7 CHRNA1 CKM CLDN10 CLIC3 CLIC5 CLIP3 COMT COQ10B CREB3L1 CRYAB CSRP3 CSTB
CUX1 CXCL8 CYB5R1 CYB5R2 CYP1B1 CYP4B1 DBI DCX DDX3Y DKK1 DKK2 DLK1 DMD DNAJB6 DST DUSP2 ECM1 EGR2 EGR3 EHD3 EIF1AY EIF5B ELF1 ELMO1 EMC2
EMP1 ENAH EPS8L2 ETV5 FABP7 FBXW7 FILIP1L FNDC3B FXR1 FYN FZD10 GAB2 GADD45A GNAS GOLGA8H GPR137B GPRC5A GRN HDAC9 HEATR1 HOMER1 HSPA6 HSPB1 HSPB8 IER5
IFI27 IFI44L IFIT1 IFIT3 IGF2R IL6 ISG20 KANK1 KCNJ16 KDM5D KIF1A KLF10 KLF2 KLF4 KLF6 KLHL41 KRT13 KRT14 KRT15 KRT23 KRT6A LAMA2 LBP LHFPL6 LIF
LIMCH1 LRP4 LY6D LY96 MAP1A MAPK6 MATN2 MBOAT7 ME1 MEF2C MET MGLL MLLT11 MNAT1 MPDZ MUC5B MVP MX1 MYBPC1 MYC MYH11 MYL1 MYL2 MYOT NAMPT
NCOR2 NEBL NEDD9 NEFM NES NID1 NRCAM OAS1 OLFML2A OLFML3 OSBPL9 OXTR P4HA2 PDE4DIP PELI1 PFDN4 PLXDC1 PMAIP1 PODXL POPDC3 POSTN POU2AF1 PPP1R15A PTN PUF60
RAB11FIP1 RAPGEF2 RGS16 RGS4 RIMBP2 RNH1 RRAGD RTN2 S100A11 S100A7 S100A8 S100P SASH1 SCGB2A2 SCNN1B SEC14L1 SEL1L3 SEMA5A SERPINB2 SERTAD2 SIX1 SLC2A1 SLC35G2 SLC38A1 SMAD7
SMPX SOD3 SPRR2B SPRR3 SRPX2 STC1 STK26 SWAP70 TACSTD2 TALDO1 TCF4 TCTA TENM3 TENT5A THBS2 THBS4 THSD7A TIMP4 TIPARP TMEM176A TMEM176B TNFSF10 TNNC1 TNNI1 TNNT1
TP63 TPBG TPD52L1 TPM3 TPPP3 TRIM22 TRIM29 TRIP6 TSLIG3A TTC9 TTN TUBB2B TXNDC9 UCHL1 UCP2 UXS1 VLDLR VSNL1 WEE1 ZIC1 ZMYND8

Gene set: DLG3
